# MDH2

Organism: Homo sapiens
Source: Harmonizome dataset CM4AI KOLF21J CRISPRi Gene Perturbation Atlas
Set type: gene perturbation
Association: gene-gene perturbation associations by differential expression of gene A following perturbation of gene B
Measurement: gene expression by RNA-seq

malate dehydrogenase 2, NAD (mitochondrial). Malate dehydrogenase catalyzes the reversible oxidation of malate to oxaloacetate, utilizing the NAD/NADH cofactor system in the citric acid cycle. The protein encoded by this gene is localized to the mitochondria and may play pivotal roles in the malate-aspartate shuttle that operates in the metabolic coordination between cytosol and mitochondria. Several transcript variants encoding different isoforms have been found for this gene. [provided by RefSeq, Sep 2013] (NCBI Entrez Gene Database, 4191)

Increased expression (260):
RHOXF2, SLC2A2, GPR62, POLD4, PRSS38, RAB36, TFPI, TF, MAEL, RIMBP2, ISL1, KLF1, SERPINA5, GOLGA6B, SLC52A1, BIN2, CACNA2D4, FRG2C, OXGR1, PCDHGA11, IKZF3, SCNN1G, COL19A1, LHFPL7, EZH1,
EIF4E1B, DNAAF8, GRM8, KRTAP13-4, NECTIN4, NPIPA7, CEP295, PARP8, CD274, BTLA, DNM1, PNPT1, GFRA4, SPINK4, OR52H1, VWA5B2, CDH9, SPINK7, SLC6A7, CYP2E1, HCRTR1, MUC6, EPPIN, OSR2, NQO1,
RGPD3, CRX, TRIM42, LONRF3, SLC39A12, OR5AN1, RNF39, LDHC, ACY3, MAP2K1, TMEM217, MS4A18, EDDM3A, SKOR1, LYVE1, LILRB3, DIRAS2, ADAD2, SLC9C2, ADGB, ASMT, CYP4F12, C1orf146, RDH14, GSTT2,
SLC60A1, MYO5C, TNFRSF11B, PROZ, TSPAN8, OR52E4, TEX264, C15orf62, GATA2, OR7D2, PARVG, OSTN, SFTPA2, ERVW-1, GOLGA6L7, FAM90A24, CIROZ, OR56B2, PRR20G, C1orf232, PRRT1B, H4C12, TMEM238L, CLEC20A, CBY2,
H2AZ2, SYT13, LTK, ASIC1, DAO, DSG1, CFAP99, PCDHB10, COG7, MTNR1A, OAS1, PRB1, MDP1, KLHL34, PDILT, TMEM200A, TLR8, PDE1C, LRRC71, OR10AG1, SAMD15, ERCC6L2, RGS21, TACR2, CLDN23,
EXOC3L1, CFAP45, ZNF28, SLC45A2, ELF5, STEAP4, OR1B1, GLOD5, CYP2A6, BPIFB4, GOLGA6D, GLT1D1, AKNAD1, APOC2, TRIM55, CCDC27, URAD, LMOD3, AQP6, THTPA, KLHL6, PRND, CIDEA, ACBD5, DUSP28,
CCDC154, GFI1B, RSAD1, ARHGAP28, EDN1, LRTM2, FATE1, THNSL2, MS4A1, RIN1, SPATA19, SERPINB3, BHMT, LMX1B, SMPD1, C22orf31, ADRA2C, GJC2, OR52N2, OR52N5, GPR150, ADAP1, IGIP, AUH, MDGA1,
HLA-DQA1, CHIT1, MAP2, CLEC9A, LYZ, RPAIN, CYTH4, CCNI2, RBBP8NL, FOXS1, PNLDC1, UROS, STOML3, CDCP2, BANF2, VPS35, FRMPD1, C4BPA, THEM5, DSPP, MSLN, ZBED6, KIF12, NLRP14, SPAG6,
CLCF1, PANO1, PFKFB1, IGFN1, FXYD5, CD22, PSD4, ABRA, AXIN1, PASD1, TRPM5, ZNF534, SCN3A, NR2E3, STMND1, C5AR2, ANKRD33, GTF3A, ARMCX3, SLITRK1, PRMT2, OTUB1, UPRT, KCNAB1, FKTN,
TPRKB, SERPINI1, TNFSF4, PLOD2, ING5, MT1H, ADIRF, CD248, FAM161A, SUPV3L1, LAMP5, RUNX3, CCT2, SUPT4H1, CISD1, MTERF4, PRRG4, THOC7, ATP6V1C1, PSMC3, LYAR, PTGES3, SUN1, ZNF783, SIK1,
IREB2, LSMEM1, CDK5RAP1, SNX17, L3HYPDH, BOD1L1, C5orf47, ZNF654, DNAJC25, CCDC200

Decreased expression (137):
GRID2, SH3BP5L, GHRHR, PPM1M, MDH2, CCDC92, FRMPD2, NME5, PMPCA, EFHB, RAB40A, SOX10, ODAD4, SPHK1, SDR42E1, PDGFRA, ZNF225, ADAMTS20, ECE2, RAI2, ATP6V1A, KALRN, RARG, SERPINE1, LRTM1,
FCGBP, GPRIN1, TTLL9, KIF20A, ARSA, GYPE, NPY5R, SPOCD1, SLC16A1, CCBE1, INTU, PKP2, HMGCR, SLC16A11, ST3GAL2, RBM45, HTR1A, CSF1, AP1G2, FPR3, DPP6, GMCL1, WASHC2A, PIWIL2, SLC12A5,
N4BP2, ENPP3, HRH4, OVGP1, TNFRSF18, BBS5, TVP23B, ZNF575, SYK, MIGA1, CHD5, MACROD1, GOLGA6C, UBL7, HSD17B13, CERKL, HDAC5, OPRK1, SMKR1, TXNIP, HS3ST6, FOXJ2, BAIAP2L2, PPP1R21, ABI3,
BACC1, SPATA13, SIPA1L1, CDIP1, NT5C1B, FOS, LYL1, BAG5, HIGD1C, CYGB, PRG2, NELFA, JMJD6, SP6, NUTM2E, RAMP3, IFNAR2, MAP7D2, ZFP82, SNTG1, H1-1, CAPN13, SHISA4, BTF3L4, MRTO4,
RCN3, SEPTIN4, CA8, CNTNAP1, CSMD1, DKC1, ZNF672, KRT19, RTKN, STARD7, PHKG2, TSPAN10, PRLR, TSPAN6, LAMB2, DCLRE1A, FMO1, NDUFB9, ADRA1D, SPINK6, SP140, ITGAM, CCDC68, SLC22A14, MEP1B,
ZSCAN2, VARS2, FGF14, LRFN2, ADAM19, SBNO2, MAP3K6, ZNF839, METTL4, TOR1AIP2, EIF2B1, GOT2
